Gene set: cephalothin
Species: Homo sapiens
Database: Harmonizome dataset LINCS L1000 CMAP Chemical Perturbation Consensus Signatures
Set type: small molecule perturbation
Association: gene-small molecule associations by differential expression of gene following small molecule perturbation
Measurement: gene expression by L1000 assay

Increased expression (209):
EBNA1BP2, PCMT1, SSPN, PIN4, TPM1, TAGLN, ACSF2, NUAK1, GRAMD4, SNRPD3, MXRA5, DNAJB14, MMP2, COL8A2, PARP12, LDLRAD4, NDUFA9, SLC46A3, FAHD2A, HMGB3, SYNJ2BP, FBXW12, NDUFS6, ZNF721, ABHD2,
CEP112, PRPS2, TMEM51, TCIM, GSTT1, CGA, ATP5MC1, CCZ1B, ZNF587, MICALL2, PDGFRL, CASP6, CNOT7, REX1BD, PPIC, PAIP1, PRR11, COX16, COQ7, CISD1, POPDC2, BATF3, NUP210, PNPLA4, ATP8B1,
CDK5RAP1, POU3F1, TAFAZZIN, GRK3, ZBTB20, BGN, PCSK7, PDLIM3, CC2D2B, COL4A3, KLHL28, ZNF160, HAUS2, SULT1C2, PPARD, SMS, TMEM74B, ASPN, B3GAT1, MCUR1, SPOCK1, CTSZ, ADAP2, LPAR1, TYRP1,
TAOK1, TRPV1, ACOT8, PDHA1, IGFBP7, IFNAR2, TCF7, FAM168A, COX11, PDLIM1, ZIC4, SAMM50, KCNAB1, GALNT6, TECTA, CEP55, MARCHF1, STAG3L4, SCO2, CEL, MIPEP, NOX4, SNTA1, MRPL48, LBR,
SASH3, HCCS, TRPM8, HNRNPH2, FKBP3, CILP, ABCB7, SLC48A1, DRC8, IDH3B, MTUS1, LGALS3, CCDC88A, HNRNPA2B1, HHAT, MCM6, THBS2, GPR157, APPL1, IL20RA, CHST12, S100A13, NSL1, ESRRG, DIO2,
ASB8, BBX, MAP4K1, TMC5, BTBD18, SPN, MGP, UCP2, POLR1B, DIP2A, ECM2, ODAM, SLC25A23, LUC7L3, YPEL1, TSN, LBH, RIMS2, TRAPPC4, REEP4, CDK5RAP3, CEP295, MFHAS1, ACTA2, CXCL14,
PMFBP1, ACP6, COL11A1, CENPM, ITGAV, MBD1, PPFIBP1, MLF2, CBX3, SLC44A4, VPS13A, SUMO4, RALGAPA1, MFSD11, SCIN, SRRD, TPI1, FHIP2B, MRE11, ANGPTL2, HIGD1B, PSMA4, KIAA0930, FAT1, SERPINF1,
BRCA1, PAQR3, SETMAR, FBLN2, MZT2A, MAB21L1, LUM, NMU, MID1, SLC25A4, LGALS9, VEZT, SEPHS2, TTC12, BCAP31, GRIA3, RBBP7, SLIRP, SMURF2, MAP2K7, PLN, GSTM4, CPE, EXO5, H2BC21,
PTPRK, CCNA2, ETNK1, TPD52, CCDC25, SIM1, PBRM1, CRIP1, ATG16L1

Decreased expression (276):
DDIT4, ZFAND3, DBT, CSDE1, SERPINB10, RPL11, EYA3, DHX38, ELAVL1, DNASE2, MXD1, XIAP, MYC, UPF1, SERPINB2, KCNK5, NFKBIL1, RPL3, ARHGEF2, RSRC2, ZNF814, GNS, TNPO3, UBXN7, MTO1,
HLA-DOA, PDE7B, CDV3, RPL23A, MAPK14, RPL22, PDAP1, MAN1A2, GANAB, ATP8B3, RIPK2, IL21R, ELK1, COPS2, STX11, RPL24, HSP90AB1, RIT1, NFYA, RNF146, MOCS3, DDOST, JMJD7, IGFBP3, SLC3A2,
PGGT1B, FRAT1, ADAMTS13, RPS20, GPR37, PRPF38B, ELF1, TFG, FUT1, ANKS1A, N4BP3, RPL36AL, TNFSF18, BPI, ELL, INPP1, GSTA1, PGD, CYP4F11, ABITRAM, SYT2, SIAH2, MAGEL2, UPK3B, RPL13,
MS4A3, GTF2I, B9D2, ERLIN1, PPP1R17, GART, NAB2, RAD23B, AAMP, FKRP, IGF2-AS, BCL6, GTF2H4, GFI1, GPR132, TMED9, EIF4H, GDF5, ATAD2B, TGDS, AGPAT4, SLC6A9, HIPK1, TBC1D22B, MS4A2,
BAHD1, PRTN3, RPS24, SYMPK, ELL2, TGM5, CITED2, RPL7A, P4HB, SLC22A7, KLHL12, ENTPD7, MAVS, RFX3, CHERP, GNAI3, FGF23, SUMO1, DUSP1, U2AF1, CSNK1G1, RPS8, CCT2, KCNG2, ALPL,
SCARB1, MPHOSPH10, CNGB1, HIF3A, EIF4B, KIAA0513, SLAMF7, ROS1, SHC1, PPP1R15A, FOLR1, LRRC8D, RXRA, WASF2, ERCC5, APLP1, MTHFSD, PEX19, YKT6, GNRHR, PDIA3, TCERG1, ZFYVE9, TMEM151B, CTNNA1,
TPP2, HLA-B, SLC8A2, RAB35, RS1, MLLT10, ZNF460, MAPK8, PAPPA, EIF4A2, PLAA, GTF3C4, KLF3, AP3B1, EEF2, RPL35A, ZNF106, SLPI, PSAT1, SLC1A4, TTC17, AZU1, C10orf95, PEA15, CAPN7,
KCNN3, ARHGEF11, CFL1, IPO8, PEG3, SPANXD, CHRNG, RPS18, PPID, RPL18, GABBR2, PRNP, NHLH1, GRHL2, CDK9, TACR2, THAP3, HERPUD1, RPS23, ZNF556, AHCYL1, HEY2, PER1, PAX9, BCL2L11,
KRCC1, ERBB3, RDX, YIPF5, TEF, KCNC3, ACRV1, SMC4, TNNT2, ITGB3, IRS2, PCDHA3, BUB1B, ALX1, PSAP, RIOK2, ZNF212, MXI1, IL6ST, HDAC3, MALT1, CYTH2, LILRA3, ELAVL2, LMTK2,
TMPRSS11E, TCF7L2, PCDHB13, ZBTB5, TRAPPC10, SRP14, NMT1, OPRK1, CHRNB3, TAS2R7, RSL1D1, RPS10, TRPV5, CPN1, SAMD4B, YBX3, SEC63, SLC1A5, STRN, SETDB1, AGK, DAP3, EFNA1, FNDC3B, RPS2,
ASCC1, TAF6L, EIF4EBP1, ADCY6, GLS2, CDC34, MCFD2, PCDHA2, CELP, BRAF, SLC7A11, SEMA4A, TMEM156, CLC, WDR33, HTR7, KPNA4, ELANE, WHR1, RAD21L1, ZBTB7B, CYB561, RPS6, SF3B4, SPRR3,
LMAN1
